Gene set: CPC014 A549 24H-BRD-K05104363-10.0
Species: Homo sapiens
Database: Enrichr library LINCS L1000 Chem Pert
Set type: genes differentially expressed after treatment with a drug or compound
Resource: https://clue.io/

Up-regulated or higher (60):
ACSL1 AKTIP APOA1 ASCL1 B9D2 BHMT2 C11orf71 CARD8 CCDC59 CCL17 CD40 CDC14A CDKN2D CNPPD1 CREM CWH43 CYP1A2 CYP2A7P1 DBP DCAF11 DEPDC1 DNAJC6 DNM1L DYRK2 EHD2
EHD3 EIF3B EPS15 ERG28 FBXO24 FBXW10B FSTL3 HUS1 ID4 IFT74 IGHM IL16 IQGAP1 ITGB5 ITPR1 KIF25 LDB1 LEPR LIG3 NAV2 NOL3 NOP14-AS1 NPRL3 NPY PKP3
PPFIBP2 PPIA PRCP PTK2B RASGRF1 RELB SLC5A6 SND1-IT1 TCF12 TP53BP1

Down-regulated or lower (45):
- CD8B (CD8 subunit beta)
- ITCH (itchy E3 ubiquitin protein ligase)
- HCG4 (HLA complex group 4)
- ATP6V1D (ATPase H+ transporting V1 subunit D)
- KCND3 (potassium voltage-gated channel subfamily D member 3)
- PYY (peptide YY)
- CCPG1 (cell cycle progression 1)
- LINC01565 (long independently transcribed non-coding RNA 1565)
- JMJD6 (jumonji domain containing 6, arginine demethylase and lysine hydroxylase)
- ATXN7L1 (ataxin 7 like 1)
- CDK14 (cyclin dependent kinase 14)
- STAT5B (signal transducer and activator of transcription 5B)
- EHD1 (EH domain containing 1)
- GOLGA2 (golgin A2)
- AMACR (alpha-methylacyl-CoA racemase)
- ARRB2 (arrestin beta 2)
- DHRS2 (dehydrogenase/reductase 2)
- DPF2 (double PHD fingers 2)
- BHLHE40 (basic helix-loop-helix family member e40)
- TNFRSF4 (TNF receptor superfamily member 4)
- CASP10 (caspase 10)
- CAPN1 (calpain 1)
- CD7 (CD7 molecule)
- OR7C1 (olfactory receptor family 7 subfamily C member 1)
- FIRRM (FIGNL1 interacting regulator of recombination and mitosis)
- BCAT1 (branched chain amino acid transaminase 1)
- ZNF862 (zinc finger protein 862)
- DAXX (death domain associated protein)
- FOSL1 (FOS like 1, AP-1 transcription factor subunit)
- CD86 (CD86 molecule)
- AP1S1 (adaptor related protein complex 1 subunit sigma 1)
- XBP1 (X-box binding protein 1)
- ANKRD36BP2 (ankyrin repeat domain 36B pseudogene 2)
- AQP1 (aquaporin 1 (Colton blood group))
- HLA-DMA (major histocompatibility complex, class II, DM alpha)
- HGF (hepatocyte growth factor)
- GAD1 (glutamate decarboxylase 1)
- DEGS1 (delta 4-desaturase, sphingolipid 1)
- MRPS2 (mitochondrial ribosomal protein S2)
- BCKDK (branched chain keto acid dehydrogenase kinase)
- FKBP4 (FKBP prolyl isomerase 4)
- PARP2 (poly(ADP-ribose) polymerase 2)
- DUSP3 (dual specificity phosphatase 3)
- AURKA (aurora kinase A)
- BABAM2 (BRISC and BRCA1 A complex member 2)
